Screen: Cancer cell response to natural killer cells in K-562, IL-2-activated NK cells 0.3 Ratio of effector cells/target cells (part 2 of 2)
Species: Homo sapiens
Database: BioGRID ORCS
Description: enes with a negative beta score indicate knock-out of the gene results in increased sensitivity to natural killer cells, genes with a positive beta score indicate knock-out of the gene shows reduced sensitivity to natural killer cells
Cells: K-562 (Chronic Myeloid Leukemia Cell Line)
Setup: NK cell exposure, 2 Days, IL-2-activated NK cells 0.3 Ratio of effector cells/target cells
Phenotype: cell proliferation
Library: GECKO v2 (CRISPRn, knockout, Cas9)
Format: Pool, positive and negative selection
Genes scored: 20697
Analysis: MaGeCK
Hit criterion: Score.2 (p-Value) < 0.05
Study: Zhuang X (2019), PMID 31921143

Hits, continued:
POU6F2, KATNAL1, FSTL5, ID4, NLRP8, ACTB, TAS2R60, METTL25B, PHF1, MAP7D1, C15orf40, DACH2, INPP5A, FMN1, SCMH1, CYP2A7, CSPG5, ATAT1, FAM47B, ALDH3B2, RPL9, ZNF800, PROKR2, SSPOP, MARCHF2,
GLIS1, KANK3, ADGRG2, TRMO, PTBP2, PCSK9, ARMC10, MAPKBP1, SF3A2, CLN6, FOXP2, DUSP2, ARRDC1, CHRNG, IGFBP2, HOXA9, SMIM19, MMP28, KDELR1, SMARCE1, CTSH, OR51G1, PNOC, RAB1A, EZR,
PLEKHF1, FAM237A, ZNF764, ZMYM1, SPHK2, PPP1R37, ATP23, B4GAT1, PLOD1, LONRF2, CTSF, EVI5, FAM76A, KLHL4, GRM1, OVGP1, FLJ25363, TALDO1, MPPED1, IZUMO3, COL7A1, XPA, SEC11A, MECR, DLGAP3,
OSR1, SERPINE1, PYCR3, OR10H3, KLK4, SAP18, AP2A2, DEFA4, TSPAN33, CAPS, CAT, FAM241A, CIMAP1A, CCL7, TRIB2, MAP3K13, SNX5, KCNA4, TMEM265, PEA15, PDGFRL, GASK1A, RBM20, GSTK1, CTTNBP2NL,
TUT4, ITGB1BP2, CLEC4A, SALL3, MUSK, CBX4, TLX3, GRHPR, NLRC3, C9orf40, STOM, TMEM97, GNAL, CD40, NBEAL2, DAB2IP, PRR14L, PFKFB4, ATG101, PEX11A, LRSAM1, VPS13D, RAX, ARSD, VRK1,
ACRV1, OR2M5, TSC22D1, TWSG1, CXXC4, TAF1A, DEPDC4, SLC27A3, TDRD6, TOR1B, TLR3, ESR2, ARHGAP28, BMP15, TAFA5, CALCOCO1, TEX35, RFK, POMC, ZP1, PALB2, DHX37, FAABTP, PDXK, SCYL3,
ABHD16B, RAMP3, MAGEB18, PDSS2, MAP2K1, NUDT7, CALM3, TTI1, PEX3, PGA3, APP, SLC35F1, FAM120AOS, PARN, TCL1B, POMT2, NRG1, TPRN, PLEKHG6, PKIA, PTPN6, THSD4, OR13H1, FAM50B, HSF4,
LRRC34, UTP25, CDC42SE1, SAMD15, KRTAP4-11, PLBD1, POFUT3, ACSM2B, CTC1, LGALS9, RPS7, SPOUT1, NPPB, RBMS1, SSC4D, ADAM15, TNFSF14, LELP1, LPIN2, ZNF229, IL1RAP, MCU, NUDT4, ARPP19, XKR9,
MINDY3, NFATC1, IPO7, LRRC37A, ZNF572, HEPHL1, LRRC57, CEP70, LGR6, PSMA1, C8A, SLC29A2, OR1I1, USP12, CFAP300, HSPA1A, TRIM64, NOM1, ZNF853, CACTIN, MBTD1, CDHR1, BPNT2, SRGAP1, MAP3K1,
NBEA, SLITRK3, PSMD5, LRRN4, SIK1, CRTC2, KRTAP3-1, HOXC8, FBXL19, RPL27, IGSF3, TSKU, TMPRSS5, ABCA1, NPY4R, DENND1B, LCP1, BCL2A1, SPATA24, TCFL5, GCNT2, HMGN4, CHURC1, CLCF1, ZNF324B,
NT5DC1, GPD2, COL20A1, ADCK1, COLEC10, NKAIN1, RIC8A, BRD8, RAB30, RPS8, SRSF4, CAP1, TFPI, ARMCX4, ZNF784, OR10J5, APOBEC4, CRTC3, CCDC97, H3-3B, JPH3, MAGEF1, KCTD17, DYNC1LI1, WARS1,
MC4R, TMED7, VAMP2, MUCL3, PNRC1, ANKZF1, SLC14A2, ENTREP3, TYR, ZNF692, BBS12, TRAM1L1, PDE4DIP, ECH1, SRPK3, SMC6, PHLDB3, UNC5D, LAMTOR2, PDE7B, KIAA0753, FASN, RFX3, TBC1D15, LRCH4,
MYOG, TMOD2, STK3, SLC36A1, HOXC5, RFXANK, EFNA4, HSBP1, LINC02982, SLC5A11, ZNF682, INSL6, HCAR3, LRRC8E, OR5M9, VSX1, H6PD, GNG12, DSG3, MYL12B, ZNF589, MYO5B, UBTF, HUNK, SEMA4B,
ZNF653, IGFBP6, CFAP53, BABAM1, IL17C, P4HTM, RGMB, CYP7B1, EPHA10, DDX54, DNAJB14, HCCS, GPR173, HOOK3, RABEP2, KRTAP23-1, CDH19, DOCK7, PUS3, OPRK1, MAT2A, GPD1L, TECR, OR4K13, ZFP69B,
HLA-DMB, GPD1, ZNF529, RNF113B, CD163L1, SPMIP7, CES1, MMP20, PALLD, SYTL2, CARM1, KPNA6, ATP11B, SACS, ADAMTS9, DPF2, SNX33, MTREX, NEK7, STRN4, CTXN1, PDZK1IP1, MYBPH, GZMB, EIF3D,
SFTA2, MAN1A2, H4C7, EIF4E, SSR2, EOLA1, MARCHF5, ABHD10, ACOT2, LYPD5, CCDC34, NCOA2, SLC23A1, APPL2, CTNNAL1, TRIM69, HECTD3, RBP5, FAM124A, PLAAT1, LARP1, SLC35F5, ZBTB14, CD8B, CCDC149,
HOXB3, ESPN, UBE2W, GBP2, ERLIN2, OR10Q1, ZNF696, ZNF850, SPATA16, MBLAC2, PRUNE2, TMEM70, TP53INP2, PIP4P1, SPAG7, CCDC137, KCNK4, FUNDC2, AKAP7, RTN1, SPRYD4, BANP, ALDH1A1, EFNA1, TMEM225,
DENND2D, MDK, IQCC, SEPTIN3, IFNA17, PCCB, JAZF1, PPP2R1B, SAMD7, BEAN1, FAM20B, ZFYVE21, CD83, MLXIP, RCCD1, HPX, ADCY7, OLIG3, HAUS3, RCBTB1, DCAF5, CHMP7, ERI1, DOK1, LCN6,
GNAT2, NPPA, POLL, KRTAP21-2, GSN, HSPA12B, SCAP, FNDC8, WDHD1, MRGBP, EHF, NDST1, ABCD3, DDIT4L, MBD3L1, RPH3A, CLVS2, KCNJ14, IL4R, ARHGEF11, ANKRD22, SOHLH1, PPP1R12C, GATC, KAT6A,
ILF3, IRAK1, PPFIA3, USP31, SNX3, SNN, ATRNL1, NDC1, SFTA3, HYKK, LBX2, ACYP1, BIN2, FZR1, TLR8, DCBLD2, PRDM14, SPOP, AREL1, MRGPRX1, PRAMEF2, PNISR, DNAH3, POP7, TMEM278,
TGDS, TBC1D26, DHX57, ATP6V0A1, OR7E24, MBTPS1, GATAD2A, VGF, CLIC5, TAF13, EEA1, CSNK2A3, NEUROG1, FSD1, ACTN1, NABP2, ARPC1B, SNTB2, STX19, THNSL2, PIK3R2, HGC6.3, ESRP1, TMEM63A, RHOB,
KIF20A, MS4A4A, KIF3C, EME1, FAM3A, TLR6, LRRC56, PHB1, SOX7, PCNX3, WDR37, KIFAP3, NEU4, SLC33A1, OR2T4, ACACB, BMS1, FOXK2, BTBD1, PSMG3, DCLK1, AKT2, SYT1, HENMT1, SORL1,
NCBP3, PSMC3, TMEM244, RPTOR, PRKCQ, NDUFV1, ZNF404, AIRIM, FBXW8, PINLYP, VPS13C, TUBB6, RNF212, NCK2, SCP2, SOHLH2, TMEM100, JAM3, HMG20B, ANKRD52, PCDHB16, ZNF789, PPM1E, KDM4C, DGKE,
CYSRT1, SRI, CELA3B, PIP4P2, OR7A10, PIGO, OR4F17, TMEM47, RIPOR1, LHX5, THAP2, GFI1B, CACNB1, ANKRD55, FEM1B, RXRB, GRM8, PTPN2, NFYA, GJB6, DNAAF2, RAPGEF3, POLE2, FBXO47, CLK3,
KCNQ1, SNX9, HEXA, E2F4, ZNF212, MAG, ATP6V1G2, ZNF10, EXOC6, RPS18, KRT18, FTHL18P, HMGA2, KCNC4, SSX1, PRPF40B, CSGALNACT1, DMKN, VAV1, RHOBTB3, CCDC9, LSM3, AKR1C4, CPVL, RARRES2,
ACSM2A, STON2, AP1S3, DIDO1, CTSD, ENPP4, KRT84, ZNF781, BCAT2, TXNL1, SP2, POLH, LDHA, KCP, AGPAT3, PSAPL1, INHA, CHST11, PLD6, BAD, ATP8A2, RSBN1L, FOXD4L5, EDEM3, CTSC,
VPS33B, PIN1, EPB41L4A, NUDT16L1, CCR3, PI15, H2BC26, CLDN3, GRIN2A, STAT5B, F13A1, SLC25A16, ATG7, RGMA, FOXD1, TFPT, STRN, FDPS, GPRIN1, PKN3, ZBTB25, TMEFF2, CIDEA, ISCA2, ADPRHL1,
CNTROB, MYOZ3, CCDC50, IFNL3, DUSP11, YWHAB, WDR87, LPCAT1, PRAMEF7, KCNC1, ZC2HC1C, TKFC, TBC1D17, MRPL41, IQCF5, NACC1, DESI2, KMO, ALDH2, RELN, ENKD1, SLC22A31, WBP2, PRR5, OR4K2,
RSPRY1, FES, DCAF8L1, RPL29, ZC4H2, ARF5, ROBO3, DMXL1, C19orf12, SNX1, KRT15, DIS3L, CAV2, PAK6-AS1, PLPPR3, SKA2, HSD11B1L, CBLN1, SPTBN5, SLC34A3, FIGLA, STAC, LOXL1, PDE6G, ITIH1,
SLAMF7, ARL11, RNF32, TCL1A, RND1, SERPINA1, CD163, ZNF510, RNF133, PCDH8, ST3GAL6, MRPL4, RGS16, ITPA, ACOT1, CLEC2A, SLC9A1, PRSS12, SLC43A1, SCO1, LRRC52, AP3S1, RTN4, VPS8, SLC27A1,
PRP4K, NOL9, CNTN1, PMS2, SUSD2, ELK1, FKBP1B, SLC16A7, ATP2B3, EFEMP2, RFFL, IGFL3, SLC2A11, BSND, TSHB, PDK2, MIR6808, SMG8, EFEMP1, PDPN, REG1B, SHANK1, RASGEF1A, SLC25A25, DDAH1,
CDCP1, ADAM10, TCP11X2, PDCD7, CDK6, MECOM, LAMP1, SCRN3, COX4I1, SIPA1L1, BTBD6, SPTBN2, PLPPR1, ZNF484, RNF128, IQCN, GJA5, SYNGR4, MIR1199, KLHL7, OC90, TAF3, PABPC3, LNX2, LINS1,
SLC9A6, MCRIP2, CNOT6L, DKK3, HNRNPUL2, MIR3166, MOGS, MIR7156, PARD6B, FOXJ3, CLEC3B, HERC6, CHRM4, LYG2, PLAT, NDUFA10, 100616156, VAT1, GABRP, AICDA, MYBBP1A, BAZ1A, INSRR, PAX3, CDKN2AIP,
TMEM158, BATF, ALDOC, PTPRU, PPAT, C10orf55, GIT1, MBD3L3, PRKD3, MIR4283-2, MBD1, OXLD1, NACA, GSTM2, CCDC69, C4orf46, F3, GAPT, RGS9, RNFT2, MRPL58, HOOK2, SF3B4, DLST, DCD,
LDLRAD2, MIR937, FAM170A, ZNF213, PUS7, SERINC4, POLD4, ZNF80, NCDN, MIR6774, EPHA1, GBF1, C15orf62, FBXL8, IL1RAPL2, HAO2, LURAP1, CEPT1, TRIM72, CNP, CRACR2A, NOL3, MARCKSL1, EVI5L, PPP6R2,
FAM229A, MICOS13, POLR3E, TAF12, SLC25A28, FLT3LG, DDR2, SIX1, PSMD1, KIR2DL3, USP24, CD3E, CNN1, LCN8, DHX9, C1RL, BRF2, NCOA1, FBXO32, DCTPP1, TMT1A, SLC6A16, NAGLU, MIR1229, NCKAP5L,
PALM3, HNRNPA3, LY6G6D, AXL, STEAP4, HACL1, SEMA3G, MIR34B, MIR380, APOLD1, ZNF565, ATF1, PAM16, POLR2E, ACOT4, ADAM22, RTEL1, C17orf78, DUSP26, MIR548AL, COL17A1, PXYLP1, AVPI1, RAB27A, SMIM21,
RANBP3L, COX6B1, CCL5, E2F5, RPN1, CTNNA3, OR5M8, NLRP14, DMC1, SECISBP2, TAF9, KCNMA1, HEATR6, TMEM179, SENP8, CXCL8, APLP1, TYSND1, CLEC4E, TEX46, MIR129-2, HNMT, ZBTB44, SLC18A2, TTPAL,
XPO1, KIFC3, RPL10A, C1orf50, RASGRP1, APBA2, EPHB2, D2HGDH, KRT9, OSBPL5, NR5A1, IMPG2, LGI2, STRA6, MYO5C, DRD2, GLT8D1, FNDC10, CDH15, PLEKHD1, MIR501, DCDC2B, MMP16, KRTAP1-5, HDGFL2,
NR2F2, SAMD13, NPTXR, MIR601, SCARF1, FBLN5, CIMAP1C, ENTREP1, MIR6791, DNTT, MIR6798, ZIM3, GSTCD, PTF1A, GLI4, C11orf91, ZNF777, ZNF45, ZNF16, MMP23B, SFTPA1, ARRDC2, THAP8, SDHC, LRRK1,
XXYLT1, MIR5694, PLCD1, ADAMTS13, ZNF598, CHST6, DMRTB1, PTCH2, FASTKD4, ARPC1A, LCNL1, CRTC1, EGLN1, NECTIN1, CKS1B, TMEM196, KAT2A, RAB34, KDM5B, ASIC1, BRD3, NOXRED1, ENPEP, NTSR2, LLPH,
DENND1A, MIR3137, NDUFAF4, KIAA1614, KBTBD11, ZNF695, GPM6B, MPV17L, LDB3, PDE8A, MMADHC, ZC3HAV1L, SNU13, KRT12, KRTAP10-2, HYI, MIR6079, NDST3, CHST3, MIR4266, GNRH1, RELT, MYF5, PSMD13, NIBAN2,
TTC28, PPP1R3D, C10orf88, TFAM, MIR3918, UFM1, PFKFB1, FTSJ3, CFAP46, OR1L8, NPTX2, MIR106A, ASPG, GSTA5, IFT88, MRPS16, CEP20, FOXC2, PHETA2, DEFB136, KIF4A, BAHD1, CD1C, EEF1B2, VSIG10L,
PRR5-ARHGAP8, PCDHB5, EIF1, HS6ST2, PRSS3, HCN1, HTRA4, VWC2, MIR106B, CLEC7A, OR2G2, AP3B2, FBXL22, PTGFRN, MIR664B, TMCC2, PPP1R13L, OR1M1, MACC1, GPC1, CCDC3, TXNDC12, A2M, PPIAL4A, MAK16,
PSMD4, PRKAR1B, ZNF700, TAMALIN, REP15, DLC1, ROGDI, NFKBIA, MIR661, FAM177B, USP4, ABRAXAS2, CDK2AP2, MAN2B2, MIR4490, ANGEL2, PYCARD, MIR1289-1, HEBP2, MFSD11, RPS6KA2, RAB5IF, TRADD, MARK3, TEFM,
DZIP3, MYLK, KRTAP20-1, MTFP1, KATNB1, CDC42EP3, CDHR4, OXA1L, ACD, ECT2L, WDR86, PTGER3, OR10H1, GPR61, ST6GALNAC5, MLF2, OTUD7B, C22orf15, ADCY9, CBLL2, PSPC1, GADD45GIP1, CEACAM20, MICU1, CHD2,
OR51F1, PPIL1, INHBB, SBSN, GABARAPL1, CELF1, POF1B, KBTBD6, GNPTG, KRTAP9-6, TMED1, FCHO1, ZFP2, CUEDC2, MIR181D, FKBP8, CNN3, CLEC3A, CAMK4, CHAC1, CIAO2B, SUGP2, MFHAS1, PDCL, WDR20,
GPATCH2L, DNAH8, TEX261, PSMD7, ARL6IP1, S100A2, SCGN, MIR508, OTOS, AMDHD2, ZNF135, ANLN, ANKRD13C-DT, CTH, CCL8, MIR602, LCE2B, NLRP13, THBS4, NLRP10, RGPD2, PHOX2A, PAQR9, ENPP7, SKIC3,
ZBTB33, NIPAL3, H3C13, APOA5, PRCP, SMARCC2, LRIF1, KCNV2, CDCA4, SELENOT, LGI1, ZNF644, PDE4C, ZNF684, EMC4, CFAP68, YTHDC2, ABCD4, CLCC1, TSSK6, LAMA3, RFTN2, DTNB, ZNF429, G6PC3,
TUBA4A, MIR6787, KRTAP4-2, RSBN1, PDF, TNR, ATCAY, TRAPPC2L, E2F7, CDC7, NRM, KCNK2, VASP, MIR3616, POLE3, SFTPB, KLHL1, WIZ, TUSC3, MTRNR2L5, TFAP4, AKAP9, SGF29, TRIM7, P4HA1,
ALDH7A1, PTAR1, FOXR2, CLOCK, MT1E, MIR3195, DHX58, HOXD13, FBH1, PLEKHM1, OXCT1, PFAS, KLHL9, LAT, CNNM1, CDC50B, TIMD4, LRRC58, GBP6, PLIN3, TIGD7, MMP15, GATM, PLSCR3, EIF2AK2,
ACKR1, MRPL46, COA7, MIR4647, MIR4310, MYPN, GPR107, SLC36A4, CCDC6, ETV3L, MEX3D, FAM50A, MIR4529, FRMD1, FGF9, SPATA3, MIR92B, MIR3128, H4C13, TTC32, HNRNPA0, CCDC88C, ZZZ3, GABRB2, TSLP,
BAG6, KNOP1, NANOS3, UFSP1, KLF1, IL27RA, UEVLD, ABHD6, SNAP23, TIMM10, SDF2, LIMS2, FAM107A, TP53BP2, CRLF3, COP1, C12orf56, BPIFB6, KIF2A, SV2B, PKD2, TACO1, PATE2, OR12D3, SLC22A1,
ZNF30, KLHDC1, AGO1, R3HDM2, GBA1, CDC34, VN1R4, KIF6, SUPT5H, SLC35B2, ETS2, LRRC37B, GRIP1, MATR3, ANGPTL8, CFAP73, DTX3L, BDKRB1, GYS2, A3GALT2, MAP10, MIR4485, TRIM65, TBX4, CTU1,
PPWD1, TCTN1, POSTN, MMP19, MS4A6E, ANKDD1A, LDHC, BST2, PKN1, KIAA1143, MIR3192, ACP4, SERPINF2, NKX6-2, IL15RA, COMTD1, GPX1, HDIP1, GPR139, DNAJC3, METTL1, IGDCC4, ESR1, ASB17, UROD,
FAM9B, COA4, IRF4, STPG1, CCL17, WDR70, CR1, PPP1R8, SULT1A3, H3C11, TRPV3, OR10A3, POLR2J2, FAM117A, KCNQ2, PIGF, PDCD2L, MINDY2, CATSPER1, MIR7856, RAB21, ZSCAN20, FRYL, MIR8067, TRAF3,
LRRC70, ATF3, ELAPOR1, STBD1, RAB35, POU2AF3, SPTY2D1, RNF17, EPHX4, LENG9, PAX8, PEX6, NMD3, PDYN, TSNAX, PAQR5, LRIT2, LILRB2, SELPLG, LEPROT, NFAM1, RUBCNL, CYSTM1, OR1L4, LYZ,
SERINC1, PLAUR, MIR4518, HIBCH, DDN, RLN1, C16orf90, CACNA1S, MIR4537, PPP1R18, CASKIN1, GAS2, ANKRD34C, RPP25, NDUFS7, BBC3, S1PR4, WASHC2A, SOSTDC1, ZFAND1, CYP2C9, DPY19L4, PPCDC, ARFGAP2, NR3C1,
TRIM28, ANKRD23, ATXN3, DNAJB4, EFHD2, TRAF6, COPA, S100A9, ARHGEF6, MANEA, MIR581, LMO1, GPER1, KERA, MUS81, TGIF2, GLI1, HMGXB4, CCNB1, KNTC1, SF1, HPS1, MIR30E, GPR132, BCL2L15,
FAF2, TIE1, LINC01587, CDC16, SH3BP1, CHCHD6, SPINT1, PIGA, FGFRL1, C11orf21, CREG1, PEX11G, TMEM219, S100A7, MIR144, OR8H3, ZNF518A, DSCAML1, PLA2G10, MIR3133, PSMD3, MOS, NFATC4, DGLUCY, PGGT1B,
MIR6813, CDIPT, ARL15, LY75, RRM1, RDH11, GNG7, MGRN1, ZNF286B, ADRA1D, ZBTB3, NUDT22, GALNT5, FAM168A, MSL2, KCNE3, FCGRT, TOP2B, CHAF1A, MIR329-1, ZC3H10, MIR378J, IGFLR1, MIR1283-2, KIRREL3,
B3GNT9, MAGEA3, CNKSR3, OPN1MW, NPS, KCND2, KCNA2, EPS15L1, MRPS14, IL17RB, ZNF184, EPHA4, NT5DC2, HMX3, C10orf105, MAP2K7, RXFP4, SLC3A2, MIR5708, GRPR, VTA1, CIITA, MIR3913-1, SPC24, COQ10B,
ZDHHC1, EDNRB, MIR8087, GDF6, WDR59, NES, CACNG3, PROB1, NEDD9, KCNH1, DLL3, DNASE2B, ADM, ARFGEF1, SPIRE2, ARHGAP22, ATP6AP1, BSDC1, RCC2, COL5A1, FERMT3, ATG10, ACSL6, SOX14, RBP1,
GSG1L, TMEM209, C21orf58, MPV17L2, TCEA3, SLCO4C1, EMC6, SERPINB4, DOCK10, CALB1, MIR29C, GRIN1, SGCZ, PRR16, MIR4799, KCNJ10, CYP4F2, CASR, YWHAE, TMEM132A, RARS1, SNIP1, MTMR4, ZNF541, OR11H6,
ENDOD1, TBC1D10B, RAPGEF6, CTAG1A, FOXRED2, MRFAP1L1, SPAG11B, ACP2, MAX, MIR7977, CPD, MIR320E, SDHB, TNRC6B, GJB1, FOXL2, C1orf210, ERMAP, IRF7, CLEC2L, KRTAP4-3, MIR181B1, ZNF837, SLC16A4, MCOLN3,
DUSP21, H1-5, SULT1A2, TIGIT, EID2B, SCAMP5, GRPEL2, OGFOD1, TMCO4, DHFR, MMP10, MIR3691, MIR874, DNAJC9, SLC29A3, OR1S1, KRT3, CIB1, SYNPR, TOX2, HPRT1, PDE7A, FOXE3, TAS2R39, PRKCH,
UTP18, PTCD2, MLANA, PAQR4, INPP5J, PYGB, CTSB, WIPF1, RGPD3, ANXA11, SPACDR, SLC52A2, RMP24, MIR767, INCA1, PRB3, RIOX2, KIFBP, RNASEH1, NDUFS3, ZNF143, ZNF408, IARS2, P4HA3, GPR87,
MIR6750, SLC66A3, MIR6842, IFI44L, NHEJ1, WDR33, GBX2, TCN2, MARK2, MS4A8, SNORC, CSNK2A2, CDYL2, IFI44, SACK1E, MB21D2, MYH10, TRPV2, TMEM89, TLL2, NR1H2, YBX1, NGF, CHCHD2, TNNT2,
MRPS31, FSIP1, MIR621, VNN2, MOV10, CSF3R, UCHL1, RUSC2, ACY1, PRADC1, MIR186, KIAA0319L, JAG1, KLHL33, LINC02906, TMEM203, SART1, SPRY2, YTHDF2, ADORA2B, LYZL2, TAPT1, ENDOU, MIR7843, MIR1-1HG,
OPRL1, COQ8A, MIR607, RAB8B, MYOC, RNF185, CFAP206, QRSL1, MIR5584, CYP20A1, FNTA, CEP78, RETREG1, DDX59, GGH, CPSF4, PLEKHH1, ATP6AP1L, TXLNA, GPR83, SURF6, PCED1B, HOXB4, MIR6892, CLDN18,
LINC02693, HMX2, PRKACB, COL1A2, FBLN1, SVOP, ALDH8A1, MIR376B, VEGFA, MIR4258, OR5AR1, SERPINA3, SGCG, SPATA2L, ADM5, ZNF266, RACGAP1, RNASE3, ATP6V0A2, PDS5B, DPYSL4, MIR7847, NKAIN4, CELF2, ZGRF1,
TRAPPC3, MAP6, MIR4306, NDUFAF8, COIL, ZNF507, VIPAS39, GPALPP1, CLDN15, CKS2, SON, MIR6732, ORAI3, MAGEA2, SHISAL1, TAC4, WDR36, AKAP5, MIR588, GADD45B, SMIM12, SRCAP, DNAJC5G, FBXO2, OLFML3,
MAP3K10, CFAP251, RPS5, MIR153-2, MIR153-1, SLC25A41, CALCR, CARNS1, DHX38, MIR4696, GEM, SMCR8, METTL14, SIMC1, CEACAM1, AGRN, C8orf33, ZNF93, LCE2A, APOL2, AGGF1, WRAP73, FEN1, OR51V1, ALG2,
NDUFAF1, CCDC158, SUPT20H, GAK, TOPAZ1, NDUFB11, GOLPH3L, ABHD13, COQ2, MIR4745, ELF1, PNMA6A, IL36RN, MIR4722, ABCB4, ECHDC3, MYO9B, DDX56, LYG1, SUDS3, MIR4517, GNL3, MIR378F, SPTBN4, MIR193B,
VWCE, USP26, OR13C3, SKIDA1, PAPPA, LRP3, ZMYM4, C9orf153, PDE1A, CAPN9, DNAJC19, SLC4A4, SYT12, FAM167A, ZNF736, MIR7113, RFPL4AL1, TMPRSS11E, SPATC1, MIR6083, EXT2, HMMR, SSB, MED17, RAB43,
NYNRIN, MUCL1, INSIG2, KCNAB2, GMIP, CPSF4L, MIR3145, NEURL1B, ZNF502, TCERG1L, CDC50A, ZNF747, LRATD2, OTUD6B, RPL26, IDNK, DCTN4, ZNF549, SFXN5, TDRD3, PBX4, CFAP144, TLE3, CRELD2, MIR5684,
TNFAIP6, AP1S2, SLC35G2, AP1G2, OTOP1, SH2D6, PGLYRP1, SEMA3A, MIR6741, IFNA4, C19orf47, TMEM268, ATG4C, RPL12, GTSE1, PTCD3, CHODL, MESP1, HARBI1, ADGRF5, SIGIRR, SAA2, ZNF524, MIR548AC, DEFB123,
MOSPD2, MIR302E, TMEM69, RDM1, PDHA1, IRAK4, SPDL1, MIR6731, MMRN2, LPIN1, MIR7974, PRSS53, OR13D1, MC2R, IFNA1, LINC02911, IKZF5, ASIC4, SELENOF, SRC, GBP1, FBXO17, CEP295NL, IFT43, CYTIP,
NAP1L2, ELL3, HSPA8, SREBF2, EEF2, FDXR, RPS26, AQP10, SGCA, MIR4704, CCNJ, IL10RA, NDUFS6, ODAD4, ATP8B3, GTF2H2C_2, PVRIG, MIR577, TMED3, KLK11, MAD1L1, STX8, MIR1269B, MIR4738, ASPHD1,
MIR8056, CMTM2, DHRS7, TUBA8, RNASE4, ARX, ABHD8, ADORA3, TGFBRAP1, SLC24A5, USP22, MIR24-2, MAP3K2, BORCS7, NDUFAF5, TCEAL1, COLEC11, ABCB6, SMURF1, MIR532, WNT11, EBNA1BP2, LCE2C, ALOX12B, NBL1,
MIR4775, OSBPL9, PIP5K1B, SIRT7, DCUN1D5, ATP6V1E2, LAIR1, MIR4749, CMKLR1, SCOC, TMEM150C, FCRL3, ARHGAP40, C1orf94, CCAR1, ZDHHC5, FEZF2, VCY, PDGFRA, AP2S1, CR2, MIR3652, REX1BD, TIGAR, GSE1,
ZPBP2, WDCP, MIR4531, CYP4F3, H2BC15, PELI3, GUCA2A, SLC22A7, ARID3B, KRT17, MIR323A, DISP2, CASP9, FLYWCH1, DNAJA3, MIR4420, ATOX1, MTCH2, TIMM29, NDUFA2, MIR4268, POLG2, MIR342, RHEX, SPMIP8,
EHD4, MIR187, LIAS, MIR3139, C21orf91, MZT2A, PRKDC, MIR195, LHFPL4, MSH5, TMIE, HTR1F, GPR135, MAPKAP1, PDCD6, MSL3, SLC6A3, MYOD1, RFX5, ZNF771, MARCHF4, PGBDF, PATJ, DR1, INTS11,
MIR374A, SLC16A9, ZNF250, ERCC1, MIR3189, GGA3, CHRNA9, SPESP1, RIOX1, AOC3, SIDT2, ANKRD11, MT1X, MIR4785, TMED5, PCGF2, REEP1, SLC43A2, CEP68, PAX5, NDUFA11, TYRO3, PDZD4, OR4B1, MIR3180-4,
CNRIP1, VASH1, PTGER1, NEU1, ATM, IGF2BP1, NDUFAF3, RANBP3, RRAS2, MRPS35, FYRD1, KLHL36, CER1, MATK, ADAD2, TBX21, FKBP10, ALG5, NAPB, OPTC, PRG4, MIR2113, FAM13B, OR52R1, NDUFB10,
QPRT, PEAK3, PLD4, FIMP1, TSACC, CCS, MIR1538, CYRIA, CCDC184, DGKB, NAA11, LCE2D, HSPA4L, FAM181A, ACTG1, EOLA2, PSMB10, CPSF7, CISD3, BEST2, SLA, CBLN4, STMN2, SMCHD1, MAGEB4,
SERGEF, PDS5A, STON1-GTF2A1L, MIR1915HG, TBX6, SLC26A1, PAEP, LGALS2, MAZ, OR10A2, CERS1, ECHS1, GDF1, INSR, CFAP99, SEH1L, PTGER2, AK7, NEUROG2, UBE4B, RAB39A, PMM1, MUC15, PRAMEF15, NUF2,
ZNF366, STK10, MAML2, CD8A, MTMR11, MIR3714, HMGCS1, ARHGAP19, MFRP, AGPAT5, ZNF32, MIR8059, CRYGB, KCNA5, SNRPA1, IWS1, C9, PPIB, PPP1R14C, OMG, NAGPA, HIPK3, ICAM1, MIR6830, ZBTB16,
GNAO1, MAN2A2, ATP11A, ERICH3, PPP4R4, MIR3609, HNRNPK, HPCA, MEN1, DNAJB3P, MMP14, CBR1, WIPF2, TOR4A, ORMDL2, SPATA31H1, MGAT5B, RPS27, GDPGP1, MIR635, G6PD, VWA3A, SIL1, MAD2L1, PRRG1,
DPP4, RASL11A, UPK1A, CASP5, SMARCA2, MIR3176, BCAR1, NUDC, SS18L1, LYPD4, PHACTR2, MIR377, MIR33B, MIR6794, UBXN6, POLG, MIR6882, ZNF350, WDR19, RHOA, MIR8075, SLC2A14, RAB11FIP5, FAM180B, 100302165,
ATP2A2, PCOTH, FBXO9, GNG8, CLEC18B, MT1H, EML2, MIR6716, CCL4, ORC6, PTGS2, SPSB2, ZNF224, STX18, ADSL, TRAF2, LPAR3, MPHOSPH8, TXN2, SLC25A47, MIR1304, MIR1266, MT4, PDIA3, WASF1,
NEU3, NME6, NTMT1, FHIT, SYDE2, TCEAL3, MIR3923, SPOCD1, SLC26A8, MIR4321, DCAF8, OR10AG1, SGO2, RAB25, TIMM10B, DEXI, RCN1, CKB, ZNF576, MPEG1, GSDMC, MIR891B, SSUH2, ZNF48, AMPD2,
WIF1, MIR5581, RNF41, SLAIN1, CDH5, BCL2L11, MAGEA10, THEM5, MIR1226, ABHD17C, C6orf141, HNRNPC, EFCC1, CNIH1, SLC6A9, RCSD1, SYDE1, OR2D2, TLCD3B, MTHFD2, MIR2276, CFAP91, SAA4, BBS10, GPRC5A,
DCST1, CSGALNACT2, FAM25A, MIR3682, SLC7A1, CLEC16A, MFSD2B, TTK, RNF19B, OR11A1, MORN4, DNM2, LGALS3, RHOH, SYPL2, WDR45, NCR3, TM2D1, RTCA, MIR8072, SCRT2, MIR4672, ADAMTS17, SPINK1, PARG,
ARHGEF1, RNF38, TAF11, LRRC14, CLCNKA, DMRTA2, C2CD4C, TCERG1, KRTAP5-11, TRIM17, EVC, UGT8, RBM10, EFNA2, ACADL, RNF112, MEDAG, CDH2, S100PBP, NEIL2, ARL14EP, MAP1LC3A, MIR6749, C12orf71, TYK2,
TLE2, DPH7, RTL8C, RAB5C, NAA10, RHPN1, TMED6, MIR579, NDUFB9, XG, SERHL2, DAND5, DSPP, SIGLEC9, TICAM2, MDP1, C14orf132, GSTM3, MIR553, SRGAP2B, GRAMD2A, H4C5, GOLGA6A, MT1F, GALNT14,
ITGA3, SOX1, HPDL, SLC5A9, STMP1, UTP6, OR11H2, CYLC1, CA10, MIR761, EXOSC10, SGTA, LAYN, PKM, TMEM86A, SLC5A4, STRIP1, ZDHHC2, RBIS, ZNF273, HDDC2, SAP30, GDPD3, MOK, WNT9B,
HHEX, SLC41A2, MIR8077, SELENBP1, MIR885, ARAP2, SEPHS2, CACNG6, STK4, STX4, DCAF10, STING1, BHLHE22, ERCC2, CENPU, GCAT, MRPS28, ART5, HERC1, MIR758, PLAC9, SRSF3, ZNF568, MYL6, OR5D13,
MIR3689C, FBXL5, OR8G5, CALHM2, PPP1R3F, PM20D2, MIR5188, MIR6085, MIR1267, BLVRB, ZNF665, MRPL11, CMTM6, MIR100, 10896, MIR378G, MIR1973, DUS3L, YWHAZ, ZNF562, PPP1R27, MUC1, THBS3, LCK, MIR514B,
LCN10, MC1R, PARVG, AP2A1, KIF3A, MIR4499, STARD3, ALCAM, 100616233, IDI1, POLR2M, MIR6125, MRPL45, ELMO3, SLC10A2, MLXIPL, RPL8, SYNGR1, FLJ22184, WDR93, DPYD, EPN1, MIR6086, ADAM23, TCF7L1,
RPL30, ERO1B, ATG4A, DHCR24, CRCT1, AFF1, TNFSF15, SLC35E3, ZNF326, SVIP, GAS2L2, MIR3972, SPAG11A, LRRC25, FCGR1A, MAPK3, CNPPD1, COX6A1, PRRX1, INO80B, PHPT1, SLC37A4, SAXO5, MAB21L4, TMEM216,
MIR6734, MIR16-2, MIR6068, POLR1E, HS3ST2, MIR1181, HCN4, FAAH, DMRT3, BECN1, PLEKHM2, NCSTN, FAM89B, MIR6501, TPH1, MORF4L1, RPS23, MIR548AH, MIR3661, CRLF1, CTSW, ZCCHC13, H3C4, MIR6781, CPNE2,
TMEM39B, BMAL1, PCK2, MIR217, NUP160, TTPA, GRHL2, TEX30, C11orf24, GAR1, SF3B6, NFYC, EPC2, COQ9, LY75-CD302, NOMO3, PRSS21, EDRF1, LGALS9C, LENEP, RGS13, MIR4728, PLPPR2, ASB16, CCDC185,
KRT82, E4F1, HRH4, AHDC1, MTRNR2L7, PCDHGA6, ORM2, ZAR1L, CDKN2D, ISL2, SNRPD3, CD58, ZNF783, SLC35H1, SLC17A9, AMER2, SOCS1, MIR3934, ZNF468, MIR105-1, NCAPG2, BTG3, MYH9, CUX2, PER2,
PRRT4, SLC12A1, PSMB4, TGFBR3L, KNCN, PPT1, IQSEC3, MIR4428, PRB2, CTU2, DEFB129, FRG2C, MIR4641, EMC7, MYO18A, LILRA4, KLHL27, IL17RC, MIR611, IKZF4, EMC9, RFLNB, ARID1A, SORCS1, MIR4480,
RCOR1, PDX1, NKRF, AMIGO1, RPS13, LIMK1, MIR4493, TNFAIP1, TOR1AIP2, EREG, NR5A2, COPE, MIR4423, CTNND2, OR51F2, LACTB2, HPS5, MIR6851, CT45A5, EGFL8, MCTS1, MIR4471, CA11, PRM2, B3GNT2,
SRM, UCKL1, CA5B, ARPIN, PTPN5, PLAU, SFT2D3, MIR1-2, PDE4D, NDUFB8, LYRM2, MTHFD1, MIR4720, PCBP1, NUBPL, MIR6862-1, HAUS7, NDUFA6, MIR20B, MIR4750, SIN3A, TRMT13, TNP1, ZNF169, LGALS7B,
FOXL1, MEP1B, SNX31, NDUFS2, 100616177, ACOT12, MIR4477A, GLT8D2, MIR3654, OPALIN, MIR208A, CSK, ITGA11, WTAP, PMP2, MIR6784, CATSPERH, LRRN4CL, MIR8083, DDIT3, C1QTNF4, SPRYD7, MIR1908, MAN1B1, MGLL,
COPG1, MIR7852, NUDT10, ALPK1, PTPMT1, GLRX5, LRRCC1, PRSS33, MROH7, ZBTB37, MIR5190, ANAPC11, C2orf66, MLX, ZNF843, KIAA0408, CCDC59, LYPD6, H4C3, LDLRAP1, EDDM3B, KREMEN2, MIR877, IFITM5, MIR578,
PACS2, RECQL5, MIR1299, ZNF219, PDZRN3, SPNS1, MMUT, VHL, NEDD4, EPB42, CFC1B, MIR523, MIR4274, KPTN, MIR5689, TGFB1I1, MTMR3, NKD1, MIR320B1, MIR378D2, CNOT3, WDR1, C2CD4A, MIR6823, MIR6772,
MIR4447, CENPE, IRX1, GPR15LG, KRT86, MISO1, MIR301A, SRSF11, GIPC1, MIR2392, TCAP, TAB1, TTC9B, APOB, DIO1, SLC27A5, CFAP119, FNBP4, CSNK2B, SPATA31A7, RNASEK, LSR, RPL21, ADHFE1, SART3,
TMEM200B, CCDC85B, AGTPBP1, SDHA, TMOD4, AAGAB, CDK5R2, RPL24, IGBP1, SMC2, NHLRC3, FBN3, LCE1E, TARBP1, ZNF560, POLR3A, MIR1343, CCDC62, UBXN2A, 102465752, TNIP3, CPXM1, ZNF846, MIR1913, MIR3920,
PRPF18, MCHR1, AHNAK2, PRR12, CTNNA2, ZFP82, USP17L2, ADRA2C, MIR6127, ID3, RBM18, MIR6075, ZMYND12, PDPK1, AFTPH, CELSR2, SGCE, PCDHAC1, MIR147A, SLURP1, PCDHA11, AATF, OST4, MIR6744, MIR4779,
MMGT1, SLC46A3, CPLX3, ATP13A1, TIGD1, IRF8, DNAL4, MRPS7, MIR6511B1, BCORL1, RPL7L1, MTMR9, SLC5A8, FGF13, DUX4L8, HIRIP3, MIR8060, FOS, CDC14A, MIR133B, PSMD8, SLC13A2, MIR548L, KRTAP2-2, MIR3161,
CS, ZNF689, ADAMTS7, SRSF2, MIR3605, MIR4487, MIR615, MIR5692C2, MIR1972-2, MYADM, MIR3118-2, ALDOA, MIR5585, ARSA, MIR3178, RPS11, MIR7107, JUNB, MIR3672, DEFB107B, LHX1, MYC, MIR4633, ACYP2, FAAP20,
PKN2, MFN2, GOLGA6L4, MEF2C, MIR6849, PPIAL4C, RPL11, CLEC18C, IMPDH2, MIR3197, PCDHGA2, PCDHA9, MIR8086, MIR8078, PCDHGB6, GJB2, NCR3LG1, RPL17-C18orf32, MIR486-2
